Gene list: CPC006 MCF7 6H-bay 11-7821-10.0
Species: Homo sapiens
Database: Enrichr library LINCS L1000 Chem Pert
Set type: genes differentially expressed after treatment with a drug or compound
Resource: https://clue.io/

Up-regulated or higher (40):
- ERLIN1 (ER lipid raft associated 1)
- CLN3 (CLN3 lysosomal/endosomal transmembrane protein, battenin)
- ALDOB (aldolase, fructose-bisphosphate B)
- RPAP1 (RNA polymerase II associated protein 1)
- AMZ2 (archaelysin family metallopeptidase 2)
- HNRNPH2 (heterogeneous nuclear ribonucleoprotein H2)
- BMP8A (bone morphogenetic protein 8a)
- AASS (aminoadipate-semialdehyde synthase)
- AMT (aminomethyltransferase)
- METTL4 (methyltransferase 4, N6-adenosine)
- APBB2 (amyloid beta precursor protein binding family B member 2)
- MISP (mitotic spindle positioning)
- PROS1 (protein S)
- COLGALT2 (collagen beta(1-O)galactosyltransferase 2)
- APEH (acylaminoacyl-peptide hydrolase)
- LOXL1 (lysyl oxidase like 1)
- EMILIN1 (elastin microfibril interfacer 1)
- ARPC2 (actin related protein 2/3 complex subunit 2)
- USP14 (ubiquitin specific peptidase 14)
- AGRN (agrin)
- ATP6V0C (ATPase H+ transporting V0 subunit c)
- PTK2B (protein tyrosine kinase 2 beta)
- SYNGR3 (synaptogyrin 3)
- NOC2L (NOC2 like nucleolar associated transcriptional repressor)
- ACAA2 (acetyl-CoA acyltransferase 2)
- B3GALT1 (beta-1,3-galactosyltransferase 1)
- MBNL2 (muscleblind like splicing regulator 2)
- HLTF (helicase like transcription factor)
- EPN2 (epsin 2)
- INVS (inversin)
- RNF34 (ring finger protein 34)
- TMEM258 (transmembrane protein 258)
- ERGIC3 (ERGIC and golgi 3)
- EP300 (EP300 lysine acetyltransferase)
- LOC100170939
- CDHR1 (cadherin related family member 1)
- BNC2 (basonuclin zinc finger protein 2)
- CD81 (CD81 molecule)
- EPS8 (EGFR pathway substrate 8, signaling adaptor)
- KANSL1L (KAT8 regulatory NSL complex subunit 1 like)

Down-regulated or lower (9):
- APBB2 (amyloid beta precursor protein binding family B member 2)
- ANKRD26 (ankyrin repeat domain 26)
- ZSCAN12 (zinc finger and SCAN domain containing 12)
- CCNC (cyclin C)
- NPY (neuropeptide Y)
- PTPRF (protein tyrosine phosphatase receptor type F)
- ZYX (zyxin)
- ARMH3 (armadillo like helical domain containing 3)
- CAPN9 (calpain 9)
